Organism: Homo sapiens
Source: Enrichr library LINCS L1000 Chem Pert
Set type: genes differentially expressed after treatment with a drug or compound
Resource: https://clue.io/

Up-regulated or higher (44):
- AKR1B10 (aldo-keto reductase family 1 member B10)
- ALDH3A2 (aldehyde dehydrogenase 3 family member A2)
- AMOTL2 (angiomotin like 2)
- CAV1 (caveolin 1)
- CCT2 (chaperonin containing TCP1 subunit 2)
- CDKN1A (cyclin dependent kinase inhibitor 1A)
- CRIM1 (cysteine rich transmembrane BMP regulator 1)
- CXCL13 (C-X-C motif chemokine ligand 13)
- DIPK1A (divergent protein kinase domain 1A)
- FOSL1 (FOS like 1, AP-1 transcription factor subunit)
- FZD5 (frizzled class receptor 5)
- GATA6 (GATA binding protein 6)
- GCLC (glutamate-cysteine ligase catalytic subunit)
- GSTM3 (glutathione S-transferase mu 3)
- H1-2 (H1.2 linker histone, cluster member)
- H2BC21 (H2B clustered histone 21)
- ISG20 (interferon stimulated exonuclease gene 20)
- LTB (lymphotoxin beta)
- MAFF (MAF bZIP transcription factor F)
- MAP2K3 (mitogen-activated protein kinase kinase 3)
- MBNL2 (muscleblind like splicing regulator 2)
- MIR22HG (MIR22 host gene)
- MTCL1 (microtubule crosslinking factor 1)
- NQO1 (NAD(P)H quinone dehydrogenase 1)
- OLFM4 (olfactomedin 4)
- PALLD (palladin, cytoskeletal associated protein)
- PAWR (pro-apoptotic WT1 regulator)
- PEG3 (paternally expressed 3)
- PERP (p53 apoptosis effector related to PMP22)
- PHLDA2 (pleckstrin homology like domain family A member 2)
- PLA2G2A (phospholipase A2 group IIA)
- PLSCR3 (phospholipid scramblase 3)
- RND3 (Rho family GTPase 3)
- SAT1 (spermidine/spermine N1-acetyltransferase 1)
- SFN (stratifin)
- SLC25A14 (solute carrier family 25 member 14)
- SMAD3 (SMAD family member 3)
- SQSTM1 (sequestosome 1)
- STAT3 (signal transducer and activator of transcription 3)
- STC2 (stanniocalcin 2)
- VDAC1 (voltage dependent anion channel 1)
- VNN1 (vanin 1)
- ZMAT3 (zinc finger matrin-type 3)
- ZNF91 (zinc finger protein 91)

Down-regulated or lower (46):
AQP1 BDH1 CCNF CDK1 CDKN2C COPS7A DTL FGG GALNT6 GGCT GYPC H1-0 HP IGHD ITM2A KCNJ15 LMNB1 LMO2 LSM5 LXN MMP7 MSLN NFIB NME4 OXA1L
PCLAF PDLIM1 PROM1 PXMP2 SCGB1A1 SFTPA2 SFTPB SIRPA SKP2 SLC16A3 SLC2A4RG SLC34A2 SLC75A1 SPARC SRD5A1 SUZ12 SYNGR1 TNFAIP6 TOP2A VCAN VGLL4

Gene set: LJP009 MCF7 24H-KIN001-220-0.37
